Epirubicin-2.7 mg/kg in Saline-Rat-Liver-5d
Rattus norvegicus, Enrichr library DrugMatrix

Set type: genes differentially expressed in rat or human cells and tissues after a compound
Resource: https://ntp.niehs.nih.gov/drugmatrix/

Up-regulated or higher (304):
A2m, Abhd14b, Ace, Acsl1, Acta2, Adh1c, Adhfe1, Adora3, Ahcy, Ak3, Akap4, Akr1d1, Alb, Apcs, Apoa5, Arf4, Arf5, Arhgap8, Aspg, Tat, Atf3, Atp1b1, Banf1, Brd2, Bsg,
Btg2, C13h1orf115, C1qa, C1qb, C2, C3, C4bpa, C4bpb, C9, Canx, Capn15, Ccl22, Ccl6, Ccng1, Cd302, Cd63, Cd74, Cdh1, Cdkn1a, Cfi, Chac1, Chst10, Clcn1, Clec4f, Clic2,
Clu, Col18a1, Cp, Cstb, Cth, Ctsd, Ctsl, Ctss, Cxcl1, Cxcl9, Cxxc5, Cyp2c6, Cyp2e1, Cyp3a23-3a1, Cyp8b1, Dapk1, Dcn, Dcxr, Ddx27, Ddx6, Decr1, Degs1, Depp1, Dnajc3, Dram2,
Dusp2, Dusp7, Ebp, Eci3, Lbp, Emc3, Enc1, Epb41l5, Esd, Ets2, F5, Faap24, Fah, Fcgr3a, Fgb, Fkbp1a, Fmo5, Fos, Ftcd, Fth1, Gabarap, Gadd45a, Gbp2, Gda, Gdf15,
Ghdc, Gjb1, Glmp, Glod5, Glyatl2, Gphra, Gpnmb, Gstt3, Hal, Hand1, Havcr1, Herpud1, HIST1H4B, Hmg20b, Hmga2, Hmgcs1, Hpn, Hprt1, Hrg, Hsd17b6, HSD3B, Hspa5, Hspa8, Hspb8, Iah1,
Id3, Idi1, Igfbp2, Il33, Il6st, Inhbe, Irf1, Isyna1, Itih3, Itih4, Jun, Junb, Kcna2, Pnp, Klkb1, Lamp1, Lamp2, Lcat, Lgals3, Lgals3bp, Lman1, LOC100910973, LOC120101643, LOC120102456, LOC498277,
LOC679725, LOC690768, Lrp1, Lsr, Lurap1l, Lyve1, Mag, Map3k12, Mat1a, Med1, Mgat1, Mgat3, Mgmt, Minpp1, Mmp2, Mrps12, Mrps5, Msmo1, Mst1, Nae1, Nfe2l2, Ninj1, Nipsnap1, Nipsnap3a, Nlgn2,
Nme6, Nptxr, Nqo1, Nr1i2, Nr2f6, Nrbp2, Nudt4, Orm1, Osgin1, P4hb, Pabir1, Pbld1, Pcbp1, Pck1, Pdia3, Pdia5, Pdk4, Pecr, Perp, Pgap6, Phlda3, Pigr, Pla1a, Plac8, Plg,
Plpp2, Plpp3, Pmvk, Pnpla2, Pnrc1, Pold4, Polg2, Pon1, Popdc2, Ppp2ca, Ppp4r3a, Prkar2a, Proc, Prodh1, Prxl2b, Psma1, Psmb10, Psmb9, Psme1, Psme2, Rab11b, Rab17, Rab5if, Rbm8a, Rcl1,
Retreg1, RGD1309362, Rnase4, Rnd2, Rnf114, Rnf5, Rpl6, Rrp7a, RT1-Da, Sars1, Sc5d, Scn4a, Sdf2l1, Sds, Sec11a, Selenof, Selenop, Sephs2, Serpina10, Serpina11, Serpina3n, Serpina7, Serpind1, Serping1, Sert1,
Skap2, Slc10a1, Slc25a10, Slc27a2, Slc38a2, Slc38a3, Slc38a4, Slc40a1, Slc6a13, Slpi, Smad5, Smim14, Snw1, Snx3, Snx5, Srd5a1, Srd5a2, Stap2, Stat1, Stat3, Sts, Sult2a1, Dst, Tacr1, Tfrc,
Tgm2, Tm4sf4, Tmem14c, Tmem176a, Tmem205, Tmt1a, Tnf, Tns1, Tor1aip1, Tpm4, Tram1, Tsc22d1, Txnip, Tyrobp, Ube2b, Ubl3, UGT1A6, Unc50, Vegfa, Vps4a, Vps51, Vtn, Wbp2, Wdr83os, Wfdc2,
Xylb, Zfhx4, Zfp36, Zfp36l1

Down-regulated or lower (296):
Aadac, Abat, Abcc6, Acaa1b, Acaa2, Acadl, Acadm, Acads, Acadvl, Acat1, Acly, Acox1, Acp2, Adi1, Adtrp, Akr1c14, Akr7a3, Alad, Alas2, Aldh3a2, Amacr, Amfr, Ang, Apoa2, Apoe,
As3mt, Atp5f1a, Atp5f1c, Atp5mc1, Atp5mf, Atp5pb, Atp5po, Avpr1a, Azgp1, Baat, Babam2, Bcas2, Bckdhb, Bkgd, Bola1, Btf3, C1s, Ca3, Calm2, Cavin3, Cd99l2, Cdc50a, Cdh17, Cdip1, Cdo1,
Cdv3l1, Cela1, Ces1c, Churc1, Cisd1, Clpx, Cmbl, Cnpy3, Comt, Cops9, Cox5a, Cox7b, Cpb2, Cpt1a, Crem, Crot, Csad, Cyp1a2, Cyp2c11, Cyp2c22, Cyp2f4, Cyp3a18, Cyp4f6, Ddc, Dgat2,
Dio1, Dnajc15, Dnase1l3, Dpp4, Dpys, Eef1b2, Eef2, Ehhadh, Enpep, Enpp2, Ethe1, Fabp1, Fabp7, Fads1, Fads2, Fam98a, Fasn, Fbxo9, Fbxw11, Fcgrt, Fcna, Fetub, Fkbp11, Fmo1, G0s2,
G6pc1, Gamt, Gars1, Gbe1, Gc, Gcgr, Gckr, Gclm, Gk, Gls2, Glul, Gnmt, Gnpnat1, Grhpr, Gsta2, Gstm1, Hadh, Hao2, Hmgb1, Hmox1, Hp, Hsd17b2, Hsd3b7, Hspe1, Icam1,
Irak1, Isca2, Itpa, Ivd, Kansl2, Kat2b, Khdc4, Khk, Kmo, Kynu, Ldha, Ldhal1, Lhpp, Lipc, Lmbrd1, LOC100125365, Ltap1, Luc7l2, Lypla1, Macrod1, Maob, Map2k5, Mgat4b, Mgst1, Mif,
Mpc1, Mrpl16, Mrpl18, Mrpl28, Mrps31, Mtarc2, Mterf4, Naxd, Naxe, Ndufa3, Ndufa5, Ndufb5, Ndufb7, Ndufb8, Ndufs2, Ndufv2, Nedd8, Nit1, Nit2, Nme2, Nme3, Nnt, Npm1, Nr1h3, Nr1h4,
Nrep, Nsdhl, Nt5e, Otc, Pah, Papss2, Pccb, Pemt, Pfdn2, Pfdn5, Pgls, Pgrmc1, Phb2, Pklr, Plbd2, Pc, Ppa1, Ppp1r3c, Prdx1, Prkd3, Prodh2, Prph, Psma4, Psma5, Psma6,
Psmb3, Psmc1, Psmc2, Psme4, Psmg1, Ptgr1, Pts, Pttg1ip, Pxmp2, Pxmp4, Rab11a, Ran, Rarres2, Rbis, Rbp1, Retsat, RGD1561181, RGD1564906, RGD1565157, RGD1565889, Rida, Rnf19a, Rnls, Rpl10, Rpl10a,
Rpl23, Rpl32, Rpl39, Rps10, Rps11, Rps15, Rps17, Rps19, Rps20, Rps3a, Rps6, Rps8, Rsrc2, Samm50, Scrn2, Serp1, Serpina3c, Serpina3m, Slc22a1, Slc22a18, Slc22a7, Slc25a30, Slc37a4, Slc39a8, Slc46a1,
Slco2b1, Snrpel1, Sod1, Sparc, Spcs3, Spp2, St3gal6, Stac3, Stard10, Stmn1, Stt3b, SULT1C1, Sult1e1, Tbca, Tfam, Tgoln2, Tm9sf2, Tmbim6, Tmed7, Tmed9, Tmem50a, Tomm22, Trap1, Trpm7, Tsku,
Tst, Ttc13, Tubb4b, Txn1, Ube2j2, Ube2l6, Ugdh, Ugp2, Ugt2b15, Upb1, Uqcc2, Uqcrc2, Uqcrh, Urah, Urod, Use1, Uso1, Vkorc1, Wbp1l, Xpo7, Znrf1
